# BF-05-EV13_1uM

Organism: Homo sapiens
Source: Harmonizome dataset NIBR DRUG-seq U2OS MoA Box Gene Expression Profiles
Set type: drug perturbation
Association: gene-drug perturbation associations by differential expression of gene following drug perturbation
Measurement: gene expression by RNA-seq

Dose=1uM, Calpain Inhibitor III, Calpain Inhibitors targeting CAPN1 (Novartis, 72430)

Increased expression (10):
- RPL12 (ribosomal protein L12)
- CD300LB (CD300 molecule like family member b)
- RPL27A (ribosomal protein L27a)
- HLF (HLF transcription factor, PAR bZIP family member)
- NBEAL1 (neurobeachin like 1)
- PPDPF (pancreatic progenitor cell differentiation and proliferation factor)
- XAGE1A (X antigen family member 1A)
- TIMM8B (translocase of inner mitochondrial membrane 8 homolog B)
- RPS18 (ribosomal protein S18)
- RPS25 (ribosomal protein S25)

Decreased expression (2):
- HNRNPDL (heterogeneous nuclear ribonucleoprotein D like)
- UBE2C (ubiquitin conjugating enzyme E2 C)

Link: https://pubchem.ncbi.nlm.nih.gov/compound/72430
